PRISTANE 15979 mouse GSE17297 sample 3226
Mus musculus, Enrichr library Drug Perturbations from GEO

Study: GSE17297
Set type: genes differentially expressed after treatment with a drug or compound
Resource: http://www.ncbi.nlm.nih.gov/geo/

Up-regulated or higher (333):
1200015M12Rik, 1200016E24RIK, 3930401B19Rik, Abracl, Actb, Actg1, Actr2, Actr3, Adam8, Adam9, Adgrd1, Adgre1, Aldh1a2, Alox5ap, Anp32b, Anxa1, Ap2m1, Apobec1, Arg1, Arhgdia, Arhgdib, Arpc1b, Arpc2, Arpc3, Atp6ap2,
Atp6v0c, B4galt1, Basp1, Bgn, Bst2, C1qa, C1qb, C1qc, C1ra, C1s1, C2, C3, C3ar1, C4b, Calm2, Calr, Capza1, Capza2, Cbfb, Cbr2, Ccl12, Ccl2, Ccl6, Ccl7, Ccl8,
Ccl9, Cd14, Cd163, Cd38, Cd44, Cd52, Cd53, Cd5l, Cd68, Cebpb, Cfl1, Ckap4, Cks1b, Clec10a, Clec4a3, Clec4d, Clec7a, Clic1, Clta, Clu, Col1a1, Col1a2, Col3a1, Col5a2, Col6a1,
Col6a2, Col6a3, Cotl1, Crip1, Crtap, Csf1r, Csrp2, Cstb, Ctps1, Ctsb, Ctsc, Ctsh, Ctsl, Ctss, Ctsz, Cxcl1, Cxcl12, Cxcl13, Cxcl5, Cyba, Cyfip1, Cyp1b1, Dmkn, E430024C06RIK, Ear12,
Ednrb, Eef1b2, Efhd2, Emilin2, Emp1, Emp3, Ero1a, F13a1, Fbxl5, Fcer1g, Fcgr2b, Fcgr3, Fcna, Fn1, Folr2, Fos, Fstl1, Fxyd5, Gatm, Gbp10, Gbp2, Gbp2b, Gbp3, Gfpt2, Gm10268,
Gm10269, Gm10335, Gm12191, Gm12508, Gm19579, Gm6402, Gm6788, Gm8615, Gnai2, Gng10, Gpx1, Grn, Gvin1, H2-T23, H2az1, H3f5, Hal, Hexa, Hexb, Hmgn2-ps1, Hp, Hspa5, Ier3, Ifi202b, Ifi205,
Ifi30, Ifi44, Ifi47, Ifit1, Ifit3, Ifitm1, Ifitm2, Ifitm3, Ifitm6, Igfbp4, Igkv6-23, Igkv8-30, Igtp, Iigp1, Il33, Irf7, Irgm2, Isg15, Itgb2, Itm2a, Itm2c, Jchain, Klf2, Lamp2, Lcn2,
Lgals3, Lgals3bp, Lgals9, Lgmn, Lilrb4a, Lipa, Litaf, LOC100044627, LOC100048552, LOC100503055, LOC100504949, LOC100505088, LOC630855, Lrg1, Ltc4s, Ly6a, Ly6e, Ly86, Lyve1, Lyz1, Lyz2, Man1a, Manf, Mcl1, Mki67,
Mndal, Mrc1, Ms4a6c, Ms4a6d, Msn, Mt1, Mt2, Psap, Myrf, Ncf1, Ncf4, Nfkbia, Nherf1, Nme2, Npm1, Ear2, Nrros, Oas1a, Oas2, Oasl2, Ostc, P4hb, Pabpc1, Parp12, Pcna,
Pdpn, Pfn1, Pgk1, Phf11d, Plac8, Plek, Pnp, Ppib, Ppic, Prr13, Psme1, Ptgis, Ptma, Ptprc, Rap1b, Rbp1, Rdh10, Retnla, Rhoj, Rnase2a, Zfp36, Rpl10a, Rpl27a, Rpl3, Rpl31-ps12,
Rpl31-ps17, Rpl34, Rpl35, Rpl35a, Rpl36al, Rpl36a, Rpl38, Rpl6, Rpl7, Rplp0, Rpn1, Rps11, Rps12, Rps14, Rps16-ps2, Rps23, Rps26, Rps27a, Rps27rt, Rps28, Rps29, Rps3a1, Rps5, Rps7, Rps8, Rpsa,
Rtp4, S100a4, S100a6, S100a8, S100a9, Saa3, Sdcbp, Sec61b, Sec61g, Serpina3n, Serpinb2, Serpinb6a, Serping1, Serpinh1, Sfrp2, Spp1, Sh3bgrl3, Shisa5, Gda, Slfn4, Slpi, Snrpe, Snx3, Socs3, Sparc,
Spcs3, Srgn, Ssr3, Stab1, Stard8, Stmn1, Stx7, Syngr2, Tceal9, Tgtp1, Timp1, Tmed9, Tmem119, Tmem165, Tmem176a, Tmem176b, Tmsb10, Tmsb4x, Lcp1, Tpm3, Tpm4, Trim30a, Tubb5, Txn1, Tyrobp,
Ugt1a10, Usp18, Vkorc1, Wfdc17, Wfdc21, Xist, Ywhah

Down-regulated or lower (267):
Aoc3, Mknk2, Etfa, Fabp5, Cpa1, Cox4i1, Ctrc, Adrb3, Ywhab, Klk1b9, Gm4076, Cox7a2, Slc36a2, Dgat1, Tst, Aox1, Gpihbp1, Reep6, Fah, Ndufv1, Gpx3, Ca5b, Decr1, Arxes2, Slc1a5,
Coxfa4, Sorbs1, Slc24a3, Glrx5, Chst1, Uqcr11, Hadhb, Uqcrc2, Cela1, Lpl, Apoe, Igfbp6, Acaa1a, Reg2, Cat, Ca3, Chchd2, Sik2, Pdhb, Amy1, Cpb1, Dpt, Irs1, Agpat2, Tmt1a,
Mlf2, Scp2, Clps, Ndufb9, Hibadh, Sycn, Cuzd1, Timp4, Pon1, Tmem120a, Ces1f, Fdx1, Reep5, Fitm2, Cdo1, Cyc1, Aldoa, Srebf1, Try5, Scd1, Acadvl, Adissp, Dbi, Plaat3, Tmem120b,
Bckdha, Cyb5a, Bscl2, Lpin1, Rbp4, Slc2a4, Cavin2, Ormdl3, Ins2, Atp5mk, Dgat2, Idh1, Gp2, Gsta4, Mmd, GM3601, Fxyd1, Myl1, Gsta3, Cox8a, Sncg, Aldh1a7, Plin4, Pdia2, Pck1,
Echs1, Fmo1, Pcx, Cidec, Csde1, Pnpla2, Aco2, Pparg, Retn, Prss3b, Ndufv3, Slc25a10, Idh3g, Uqcrfs1, Adig, Hbb-b1, Sparcl1, Ces1d, Pxmp2, Ctrb1, Pccb, Vegfb, Cav2, Trf, Aacs,
Comt, Cmbl, Atp5f1a, Glb1l2, Pdha1, Prxl2a, Acbd4, Fgfrl1, Prss1, Ifi27, Glul, Bckdhb, Gpd1, Orm1, Phlda3, Echdc1, Hsd17b12, Tecr, Eci1, Bkgd, Ltbp4, Hadha, Etfb, Ghr, Aplp2,
BB144871, Gstz1, Acp5, Gsn, Uck1, Bcap31, Ndufs2, Acadm, Cav1, Acad11, Acsl1, Acss2, Iscu, Pnlip, Dnajc15, Higd1c, Cebpa, Acaa1b, Sult1a1, Enpep, Ak2, Rabac1, Adipoq, Nckap1, Amy2a4,
Por, Atp5me, Gstm1, Mgll, Sdhb, Mlxipl, Ndufs3, Prdx3, Uqcrc1, Reg1, Prss2, Acaca, S100a1, Acat2, Cel, Hadh, Me1, Ank, Cela2a, Elovl6, Rgcc, Gchfr, Klk1, Sqstm1, Cd1d1,
Srsf5, Ivd, Gpx4, Slc25a1, Cox8b, Lipe, Txnip, Alad, Pgd, H2bc13, Tmem45b, Ifi27l2a, Gnai1, Scd2, Cela3b, Slc27a1, Thrsp, Cpa2, Nnat, Slc7a10, Pygl, Smoc1, Ctrl, Acly, Upk3b,
Fasn, Stard10, Fabp4, Mpc2, Cs, Prnp, Cyp2e1, Cst3, Hsd17b4, Atp5f1d, Zg16, MARC2, Ech1, Pnliprp1, Ghitm, Tff2, Igfbp5, Ccdc3, Ephx2, Cfd, Chchd10, Pde3b, Dmbt1, Atp5f1b, Tkt,
Pnliprp2, Cox6a1, Tns1, Cd81, Dynlrb1, Adipor2, Hba-a2, Pygb, Ccnd2, Ginm1, Rnase1, Chpt1, Bnip3, Taldo1, Cd36, Mpc1, Aldh6a1
